# LJP007 HCC515 24H-NVP-TAE226-1.11

Organism: Homo sapiens
Source: Enrichr library LINCS L1000 Chem Pert
Set type: genes differentially expressed after treatment with a drug or compound
Resource: https://clue.io/

Up-regulated or higher (52):
ABHD4, ALDH2, AMIGO2, CA12, CAPN1, CAPN3, CHI3L1, CITED2, CRISP3, DAB2, DEPTOR, EPHX1, GOLGA8A, GOLGA8B, GUSBP3, H1-0, HP, HSD17B11, IL6ST, IRF9, ISCU, ITGBL1, LCN2, LOC100272216, LPCAT1,
MARCHF6, MLPH, MUC1, MYCN, NEAT1, NNMT, NQO1, P4HTM, PABPN1, PLAAT4, PLEKHA5, PLEKHB1, RIPOR2, RSRP1, S100P, SCNN1A, SFRP4, SLC7A11, SLPI, SOD2, THY1, TPP1, TRAF5, VAMP1, XIST,
ZNF586, ZNF91

Down-regulated or lower (53):
- ADAMTS1 (ADAM metallopeptidase with thrombospondin type 1 motif 1)
- AGPAT5 (1-acylglycerol-3-phosphate O-acyltransferase 5)
- ALDH1A2 (aldehyde dehydrogenase 1 family member A2)
- ARL4C (ARF like GTPase 4C)
- CAV2 (caveolin 2)
- CD24 (CD24 molecule)
- CDC42 (cell division cycle 42)
- CHIC2 (cysteine rich hydrophobic domain 2)
- CREM (cAMP responsive element modulator)
- DDX3Y (DEAD-box helicase 3 Y-linked)
- DPT (dermatopontin)
- EIF1AY (eukaryotic translation initiation factor 1A Y-linked)
- EPHA3 (EPH receptor A3)
- ETS2 (ETS proto-oncogene 2, transcription factor)
- FABP5 (fatty acid binding protein 5)
- FGFR2 (fibroblast growth factor receptor 2)
- FOSL1 (FOS like 1, AP-1 transcription factor subunit)
- GEM (GTP binding protein overexpressed in skeletal muscle)
- HBEGF (heparin binding EGF like growth factor)
- IGFBP3 (insulin like growth factor binding protein 3)
- IL13RA2 (interleukin 13 receptor subunit alpha 2)
- INAVA (innate immunity activator)
- JMJD6 (jumonji domain containing 6, arginine demethylase and lysine hydroxylase)
- KCTD12 (potassium channel tetramerization domain containing 12)
- KDM5D (lysine demethylase 5D)
- NES (nestin)
- NETO2 (neuropilin and tolloid like 2)
- NOP56 (NOP56 ribonucleoprotein)
- NTRK2 (neurotrophic receptor tyrosine kinase 2)
- PCDH9 (protocadherin 9)
- PCNA (proliferating cell nuclear antigen)
- PDLIM1 (PDZ and LIM domain 1)
- PLA2G4A (phospholipase A2 group IVA)
- PRSS3 (serine protease 3)
- PTPRN2 (protein tyrosine phosphatase receptor type N2)
- RFC2 (replication factor C subunit 2)
- RPS4Y1 (ribosomal protein S4 Y-linked 1)
- SFRP1 (secreted frizzled related protein 1)
- SLC35F2 (solute carrier family 35 member F2)
- SLCO4A1 (solute carrier organic anion transporter family member 4A1)
- SNRPA1 (small nuclear ribonucleoprotein polypeptide A')
- SOX4 (SRY-box transcription factor 4)
- SPATS2L (spermatogenesis associated serine rich 2 like)
- SPRY2 (sprouty RTK signaling antagonist 2)
- STK17A (serine/threonine kinase 17a)
- SYNM (synemin)
- TCL1A (TCL1 family AKT coactivator A)
- TENT5A (terminal nucleotidyltransferase 5A)
- TM4SF1 (transmembrane 4 L six family member 1)
- TSPAN8 (tetraspanin 8)
- TUBB2A (tubulin beta 2A class IIa)
- TUBB6 (tubulin beta 6 class V)
- WWTR1 (WW domain containing transcription regulator 1)
